STK35
Homo sapiens, Harmonizome dataset CM4AI KOLF21J CRISPRi Gene Perturbation Atlas

serine/threonine kinase 35. The protein encoded by this gene is a kinase that is predominantly found in the nucleus. However, it can interact with PDLIM1/CLP-36 in the cytoplasm and localize to actin stress fibers. The encoded protein may be a regulator of actin stress fibers in nonmuscle cells. [provided by RefSeq, Jul 2008] (NCBI Entrez Gene Database, 140901)

Set type: gene perturbation
Association: gene-gene perturbation associations by differential expression of gene A following perturbation of gene B
Measurement: gene expression by RNA-seq

Increased expression (243):
ATOH1, ABCA4, STAP1, TLDC2, PCDHGA11, SPDEF, ANXA2R, KRTAP13-4, C1QTNF9, OIT3, KLRF2, SPACA5, CCDC92, IL4, TLR8, BHLHA9, CPLX4, GRP, TCEAL1, SH3TC1, ZC3H11B, BOD1L2, ICAM2, ZPLD1, TGM1,
SLC34A1, TMEM156, VSIG8, IL10RA, SYTL5, SULT1C3, DYNLRB2, CNTN6, SLC38A11, LOXL4, C5orf46, NLRP8, INSRR, FOXI2, RAB7B, C9, ABHD15, TRPM2, RLBP1, CAMP, ZEB2, FOXA2, TMEM151A, GPR151, FOXR1,
PAX3, GFAP, PRICKLE4, SLC46A2, SCN2B, LBHD1, FAM3D, SLC22A16, PLVAP, CFHR3, CCDC116, ENPP6, LY86, LILRB5, PRB4, ASB10, OR2AJ1, CXCL16, MAGED4, GNRH2, OR5V1, NAA11, CACNA1S, B3GNT3, FSCN2,
OR52E5, NCKAP1L, PTPRH, SSTR3, TAL2, MYOM2, CBLN3, BIRC7, PTGFR, TRPV5, ATOH8, LYL1, MUCL3, UBQLNL, TF, GLYATL1B, PEAK3, OR4D2, SOSTDC1, LHX2, SAMD7, AKR1C8, EPGN, CCN6, MINAR2,
IL19, IL1B, THBD, WDR97, KLK12, GTF2A1L, RGS8, EZHIP, CIROZ, LAMB4, MEPE, ETV3L, TMEM276-ZFTRAF1, GCNT3, FOXS1, NLRP14, KCNA1, C8orf90, SERPINB3, SH2D1A, CALHM4, TPSAB1, LY6G6D, EFCAB12, SLN,
SMIM43, CIMIP3, SLC36A3, ASAH2, KCNC2, PLCZ1, APOF, PCDHGB4, PCDHGB2, SPRR2D, MYF6, CYP8B1, EDN1, AMY1A, HSPB9, BDKRB2, NR2E1, ADGRF5, CFC1, CMPK2, EPO, TREX2, ALOX15B, DBX2, SUPT20HL1,
PRAMEF12, SLC6A12, CALHM1, CPA4, SLC32A1, TPSG1, ZNF728, GIPC3, NOX1, CTAGE9, HHATL, AQP3, AVPR1B, MCCD1, CEBPE, GP2, RGSL1, NECTIN4, AKR7A3, LRRTM2, MXRA5, CATSPERT, PPP2R5E, GRIP1, VTI1A,
ERV3-1-ZNF117, CDC73, TERF2, TCP10L, SKIL, LYG1, SAMD14, RABGAP1, GLI1, INPP4A, GPCPD1, ZNF428, TSPAN13, CLMN, ZNF404, ZNF830, ZNF585A, LGALS2, PRR18, CASZ1, VSTM5, IFI16, MMAB, LRRC37A3, KIF26B,
MID1IP1, BCO1, TDRD1, TRPM1, MTMR11, TRAF3IP3, CLIP4, KCNG2, OR2AT4, CNOT6L, EGF, PRXL2B, ASNS, ATP2B4, NEK4, APBB2, USP45, PPP1R3F, DYDC2, GDAP1L1, GPN3, EFHB, DENND5A, METTL6, ATP10B,
BIRC6, SNX8, ANXA4, C10orf95, ID1, ADCY6, GPKOW, MCF2L2, IWS1, G6PD, POLH, PABPC1L2B, DCST2, CDCA5, FNDC3A, CHST12, STAU2, ST3GAL4

Decreased expression (107):
- PROB1 (proline rich basic protein 1)
- TMEM215 (transmembrane protein 215)
- DMRTC1 (DMRT like family C1)
- ZNF534 (zinc finger protein 534)
- LIN37 (lin-37 DREAM MuvB core complex component)
- CARD18 (caspase recruitment domain family member 18)
- HLF (HLF transcription factor, PAR bZIP family member)
- PRRX2 (paired related homeobox 2)
- ZNF703 (zinc finger protein 703)
- SPMIP11 (sperm microtubule inner protein 11)
- PRSS22 (serine protease 22)
- CA9 (carbonic anhydrase 9)
- ADTRP (androgen dependent TFPI regulating protein)
- TANGO6 (transport and golgi organization 6 homolog)
- ALOX15 (arachidonate 15-lipoxygenase)
- AIPL1 (AIP like 1 HSP90 co-chaperone)
- CHRND (cholinergic receptor nicotinic delta subunit)
- RNF39 (ring finger protein 39)
- TIE1 (tyrosine kinase with immunoglobulin like and EGF like domains 1)
- LCNL1 (lipocalin like 1)
- TNS1-AS1 (TNS1 antisense RNA 1)
- NHLRC1 (NHL repeat containing E3 ubiquitin protein ligase 1)
- NAT2 (N-acetyltransferase 2)
- RSPH10B (radial spoke head 10 homolog B)
- FCER1G (Fc epsilon receptor Ig)
- ADAP2 (ArfGAP with dual PH domains 2)
- CYS1 (cystin 1)
- CFAP276 (cilia and flagella associated protein 276)
- SAMD11 (sterile alpha motif domain containing 11)
- KRT86 (keratin 86)
- CD96 (CD96 molecule)
- SEC22C (SEC22 homolog C, vesicle trafficking protein)
- CCDC97 (coiled-coil domain containing 97)
- RPL39 (ribosomal protein L39)
- EXO5 (exonuclease 5)
- ARL2BP (ARF like GTPase 2 binding protein)
- NME5 (NME/NM23 family member 5)
- C1orf94 (chromosome 1 open reading frame 94)
- GOLGA6L10 (golgin A6 family like 10)
- SLC25A48 (solute carrier family 25 member 48)
- VKORC1L1 (vitamin K epoxide reductase complex subunit 1L1)
- SLC30A8 (solute carrier family 30 member 8)
- ZNF501 (zinc finger protein 501)
- SLC17A7 (solute carrier family 17 member 7)
- VSTM4 (V-set and transmembrane domain containing 4)
- PGM3 (phosphoglucomutase 3)
- PCDH19 (protocadherin 19)
- TSHR (thyroid stimulating hormone receptor)
- MPHOSPH9 (M-phase phosphoprotein 9)
- CORO7 (coronin 7)
- FKBP1A (FKBP prolyl isomerase 1A)
- MRGBP (MRG domain binding protein)
- TRIM27 (tripartite motif containing 27)
- ACSL5 (acyl-CoA synthetase long chain family member 5)
- RTP1 (receptor transporter protein 1)
- ICA1 (islet cell autoantigen 1)
- SNRNP40 (small nuclear ribonucleoprotein U5 subunit 40)
- PPP4C (protein phosphatase 4 catalytic subunit)
- SHC2 (SHC adaptor protein 2)
- FMN1 (formin 1)
- CUEDC2 (CUE domain containing 2)
- CACNA1H (calcium voltage-gated channel subunit alpha1 H)
- TAF9 (TATA-box binding protein associated factor 9)
- PGBD1 (piggyBac transposable element derived 1)
- TPM3 (tropomyosin 3)
- CALR3 (calreticulin 3)
- SCIMP (SLP adaptor and CSK interacting membrane protein)
- TMEM238L (transmembrane protein 238 like)
- PAPLN (papilin, proteoglycan like sulfated glycoprotein)
- PFKFB1 (6-phosphofructo-2-kinase/fructose-2,6-biphosphatase 1)
- FAM110A (family with sequence similarity 110 member A)
- KAT8 (lysine acetyltransferase 8)
- NPM2 (nucleophosmin/nucleoplasmin 2)
- ACADL (acyl-CoA dehydrogenase long chain)
- TRAM2 (translocation associated membrane protein 2)
- TSPAN12 (tetraspanin 12)
- MRPL19 (mitochondrial ribosomal protein L19)
- IBA57 (iron-sulfur cluster assembly factor IBA57)
- RPS11 (ribosomal protein S11)
- ACOX2 (acyl-CoA oxidase 2)
- MICALL2 (MICAL like 2)
- ZNF324 (zinc finger protein 324)
- MEAK7 (MTOR associated protein MEAK7)
- HPDL (4-hydroxyphenylpyruvate dioxygenase like)
- C19orf18 (chromosome 19 open reading frame 18)
- SLFNL1 (schlafen like 1)
- PPP4R3A (protein phosphatase 4 regulatory subunit 3A)
- SERGEF (secretion regulating guanine nucleotide exchange factor)
- IFT70B (intraflagellar transport 70B)
- SRSF5 (serine and arginine rich splicing factor 5)
- H2AC14 (H2A clustered histone 14)
- KANK2 (KN motif and ankyrin repeat domains 2)
- INHBE (inhibin subunit beta E)
- SLBP (stem-loop histone mRNA binding protein)
- CASP2 (caspase 2)
- FKBP15 (FKBP prolyl isomerase family member 15)
- HAUS6 (HAUS augmin like complex subunit 6)
- ZFP37 (ZFP37 zinc finger protein)
- IRF2 (interferon regulatory factor 2)
- PCGF5 (polycomb group ring finger 5)
- GSG1 (germ cell associated 1)
- RDH14 (retinol dehydrogenase 14)
- TMEM259 (transmembrane protein 259)
- GABBR1 (gamma-aminobutyric acid type B receptor subunit 1)
- SEL1L (SEL1L adaptor subunit of SYVN1 ubiquitin ligase)
- KATNB1 (katanin regulatory subunit B1)
- MTIF2 (mitochondrial translational initiation factor 2)
